# Bestatin (hydrochloride)_COLO 205

Organism: Homo sapiens
Source: Harmonizome dataset Tahoe Therapeutics Tahoe 100M Perturbation Atlas
Set type: drug perturbation
Association: gene-drug perturbation associations by differential expression of gene following drug perturbation
Measurement: gene expression by RNA-seq

Bestatin (hydrochloride) perturbation in COLO 205 cell line (Tahoe Therapeutics)

Increased expression (100):
RNF213, EPSTI1, CHST11, PARP14, MX1, STAT1, RIGI, LYZ, DNAJC15, EXT1, SP100, IFIT3, ARHGAP26, MX2, SLC12A2, VCL, GMDS, EPHB2, LCN2, STS, LMO7, ANXA2, INTS6, EGR1, NCOA7,
DDX60, ATP11A, SDC4, CATSPERB, TRIO, RABGAP1L, IFIT2, EIF2AK2, XAF1, SNTB1, HCN1, TJP1, TSHZ2, RSAD2, SOD2, AREG, DDX60L, AHNAK, PLSCR1, ZC3HAV1, SYNE2, IMMP2L, TSC22D1, PLSCR2, NPSR1,
SCD, SQSTM1, HLA-B, MCL1, TM4SF19, LAMA4, MAML2, STK24, MSI2, ITGA6, NT5C2, APP, ACTN4, ERN1, OAS2, KYNU, ANKRD10, SERINC5, ZNFX1, NAALADL2, SPATA13, ETV6, ERBIN, CYP3A5, TRIM25,
NKD1, ACTG1, FHIT, IFIH1, RAB7A, LAP3, LPP, PMP22, HNRNPA2B1, ZSWIM6, IFI6, TMC5, MLPH, SAMD9, CTNNA1, LDLRAD4, MAP3K5, JUN, MYO1E, ABCA1, NAMPT, TTC39B, PARP9, IGFBP3, SAMD12

Decreased expression (100):
HSP90B1, UBR2, P4HA1, B2M, NDRG1, TTC3, MBNL2, HSPA5, FNDC3A, PDIA3, GOLGA4, GOLGB1, TXNIP, GAPDH, ANKHD1, BCLAF1, COG6, MT2A, SEC24D, ESYT2, RNF149, CALR, KMT2C, KMT2E, SUCO,
PTBP3, SBF2, AP3B1, AHI1, RNF43, DNAJC3, ERC2, ERO1A, RHOBTB3, AKAP9, TM9SF2, MINDY2, RBM25, LUC7L3, NRIP1, IFNGR1, ACBD3, PRRC2C, DSTN, RBM39, EXOC1, PTEN, TOP2A, HELZ, CLTC,
NEDD9, USPL1, RAB1A, USP3, COPB1, MON2, PIK3C2A, DIS3, SSR1, NPEPPS, ZDHHC20, NKTR, CEP350, OGA, HIVEP3, AGR2, ARID4B, MBOAT2, SCARB1, P4HB, NUCB2, GFPT1, UBE2B, RSRC2, SEC31A,
BNIP3L, DYNC2I1, SCFD1, GBE1, RALGPS2, ABHD2, TMF1, ANXA1, PPP1CB, MORF4L2, UBR5, RPS6, ATP2C2, PJA2, TSC22D2, AFF1, ZKSCAN1, UFM1, TMEM87A, WSB1, FNDC3B, MIS18BP1, RAPGEF1, MXI1, THOC2
